Gene list: Setdb1-Mediated H3K9 Enriched Inactive GSE66523 2
Species: Mus musculus
Database: Enrichr library RNAseq Automatic GEO Signatures Mouse
Study: GSE66523
Set type: genes differentially expressed between conditions of a GEO RNA-seq study

Up-regulated or higher (250):
Flnc, Peg10, Polr1c, Dlk1, Gpr4, Mael, Jade2, Cdk2ap1, Eno3, Spop, Gm10182, Tchh, Slc17a7, Slc5a5, Emc8, Id3, Efnb2, Ext1, Hecw2, Fth1, Syf2, Fkbp10, Xkr6, Atcay, Nav2,
Vill, Ipo13, Syngr3, Tcstv1a, Atxn7l1, Slc18a3, Map7d3, Apela, Tal1, Clmb, Enc1, Bmp8b, Zscan4a, Ppp2r5b, Lpar4, Itga5, Supt6, Vrtn, Lin28a, Nle1, Larp1, Atp1a3, Hs6st2, Fgfr2, Alyreffm17,
Ramp3, Mmp14, Pofut2, Basp1, Icosl, S100a6, Sphkap, L1cam, Ccdc85a, Rfx1, Ahdc1, Cks1b, 9930012K11Rik, Tcstv2b, Rarg, Tgtp1, Ttc39a, Enpp3, Dusp6, H1f2, Thbs3, Gja1, Zscan4f, Hdgf, Slamf9,
Ajuba, Prph, Rassf9, Slc43a2, S100a10, Ube2v1, Adgrl1, Pwwp2b, Zic3, Col18a1, Ccn2, Dapk1, Lefty1, Ldoc1, Cyyr1, Nhp2, Ifi47, Hpcal4, Pde1b, Pde2a, Pcbp4, Slc38a2, Myc, Plcd1, Pla2g10,
Piezo1, Palld, Upk3b, Lamb1, Myrf, Abi3, Vwa1, Naprt, Gap43, Arhgef9, Slc39a14, Mkrn1, Ppp1r1a, Cacng8, Trim27, Atxn7l2, Zfp423, Tmem125, Ecscr, Ca2, Slc4a2, Nol9, Bcl11a, Sox4, Otx2,
Mest, Dmkn, Nub1, Arhgef28, Flna, Pxdn, Tuba1a, Anpep, Tgtp2, B3gnt7, Cdkn1c, Dysf, Podxl, Klhdc3, Peg3, Usp17le, Esrp1, Dok2, Ptk2b, Creb3l1, Bcam, Wdr86, Fgf15, Kcnb1, Slc7a7,
Foxi3, Map7d1, Cdk5r2, Isyna1, Cubn, Adh7, Rbm43, Cdc20, Utf1, Steap3, Bcl6b, Dnmt3a, Syt4, Mmd2, Ppp1r14c, Lama5, Zbtb7b, Eomes, Aspg, Phc1, Hsd17b11, Gbp4, Spata13, Cacnb3, Rbm3,
Sparc, Ptpn13, Id1, Pdzd4, Ccno, Phf21a, Stk11, Serpine2, Dnmt3b, Zscan4e, Cldn2, Kndc1, Mt3, Lgr4, Tle4, Id2, Pcdh18, Gm17709, Slc2a5, Grm6, Clstn3, H2ac8, Krt17, Galnt10, Crabp2,
Tcerg1l, Ccnd2, Dnmt3l, Palm3, Spta1, Meiosin, Crmp1, Jmjd1c, Maco1, Snrpn, Ece1, Alyreffm15, Ttll1, Tmem79, Dok4, Mapkapk3, AW551984, Ccdc120, Treml2, Junb, Eif1ad8, Grifin, Emb, Tasor2, Smarca1,
Sult4a1, Mapk11, Hexim1, Actn4, Perp, Usf1, Ntrk2, Trim44, Epcam, Plaur, Dcdc2c, Cdh3, Thbs2, Rxrg, Inava, Gramd2b, Ehd2, Pdzd2, Cntfr, Tcfl5, Spin2c, Trip6, Cgnl1, Tmem72, Eif1ad6

Down-regulated or lower (250):
AI464131, Gsc, Agk, Glrp1, Rell1, Osbpl6, Jakmip1, Brwd1, Ugcg, Acsl1, Dnajc3, Insig1, Prkaa2, Pin4-ps, M1ap, Pgm1, Abr, Ctsb, Gaa, Nupr1, Rnf213, Prrt1b, Tspan14, Slc12a7, Map7d2,
Hoxc4, Axin2, D430041D05Rik, Kyat3, Capn6, Col6a1, Lpcat3, Sfxn3, Lrrc15, Ube2l6, Arb2a, Rnf181, Nacc2, Tdrp, Zfp931, Cnga4, Ppic, Atp6v1c2, Macroh2a1, Kank4, Cat, Cbs, Ralb, Ttc28, Bicc1,
Ly75, Tex14, Slc39a11, Hspb7, Aqp3, Wdfy4, Magt1, Ccdc88a, Prap1, Lpin1, Pecam1, Plxna2, Kctd6, Tm7sf3, Dclk3, Myo5c, Itgav, Ltk, Ckb, Smtnl2, Rpe, Sh3gl2, H2-Eb1, Camk1d, Sirpa,
Rac2, Zdhhc18, Rcn1, Tmem181a, Arhgap20, Stard4, Man2a1, Cpvl, Cdx1, Phactr2, Gcm2, Mbp, Baz2b, Aqp8, Pdxk, Cyrib, Pip5k1b, Pdia5, Cdo1, Hap1, Tmco4, Scd1, Zfp292, Coxfa4l3, Sema4f,
Lactb2, Enpp4, Ppp2r2c, Nt5dc3, Ca5a, Prrc2b, Klf15, Grm4, Tigd2, Adgra2, Glis3, Lipc, Fat2, Sh3bp1, Mlec, 2510009E07Rik, Mtm1, Capns1, Tnni1, MARC2, Nceh1, Slc15a1, Rasgrp1, Pxmp4, Rasgef1a,
Gng12, Gpx2, Ccdc93, Ca8, Fads6, Ndufb4c, Rnf17, Creb3l2, Plekhh1, Acacb, Pdzrn4, Slit2, Ypel2, Cox6a2, Ggt1, Fam178b, Elovl7, Afmid, Mobp, Mdfic, Dppa3, Nlrp9c, Ak4, Galnt16, Npc2,
Atp1b1, Lix1l, Qpct, Abtb2, Ccdc141, Trpm1, Rerg, Chd3, Bdh1, Cnksr2, St8sia6, Gltp, Hsd17b7, Niban1, Aldh1l1, Tram2, Cfp, Cpsf4l, Gm12463, Mavs, Ago2, Scarb1, Fam53b, Alpk3, Tmem117,
Gm650, Dclk2, Gstm3, Sfrp1, Slc25a1, Cadm4, Lhfpl2, Itprid2, Adgrg2, C130074G19Rik, Pgbd5, Arhgap17, Cpt1a, Dnah8, B3gnt5, Slc16a9, Gm2026, Tmem50b, Tmem181b-ps, Elf3, Gm14288, Susd1, Nmnat2, Cd3g, Map7,
Fam81a, Sstr5, Aurkc, Pdp2, Calb2, Pglyrp1, Kctd7, Xlr, Fam3b, Plcl2, Rrm2b, Kit, Plekhb2, Smarca2, Atp8a1, Flrt3, Nhsl1, Sorl1, Ism2, Mal, Ttyh2, Ablim2, Rnf144b, Pgc, Plpp3,
Lonrf3, Dppa3-ps, Spic, Lrrc31, Eda, Asns, Prkg2, Tgm2, Map6d1, Strip2, Id4, Lrrc34, Fam107b, Zfp800, Dpp4, Ablim1, Sh2d4a, Epm2a, Dhcr7, Oat, Myh7b, Arhgef10l, Elovl6, Fndc3b, Ffar3
